# CPC013 VCAP 24H-bg fa 0953-10.0

Organism: Homo sapiens
Source: Enrichr library LINCS L1000 Chem Pert
Set type: genes differentially expressed after treatment with a drug or compound
Resource: https://clue.io/

Up-regulated or higher (172):
AMT, CLU, PSMC6, POLG2, TMEM97, RBM48, FOXC2, CEP97, HLA-DRA, SKIC2, KLHL21, HLA-DQB1, ANKRA2, CTF1, SPACA9, HSPH1, CCDC25, ADH5, RPAP1, AGRN, GGCX, IL17RC, COL11A2, ACO2, ANKRD12,
SLC35F6, AKAP8L, TP53, CD93, DIAPH2-AS1, C11orf71, ALDOB, PHGDH, ASGR2, GLP2R, CEP68, B3GALT1, APPBP2, GSTM1, CASKIN2, TMEM230, STK10, BSPRY, COL8A1, B9D2, AKAP13, TEX41, HLF, EIF4EBP2, ATG12,
UBE3B, IQGAP1, ATAD2, AMZ2, FAM53C, CLN3, CXCR1, FASN, ATP6V0E2, MELK, GSDME, FH, CLASP2, H2AC11, DRD1, CDC14A, HEG1, HEBP1, DCUN1D4, CACFD1, CCR3, SOS2, HNRNPH2, GPATCH8, APEH,
CASP6, HNF4G, ARHGEF3, BTN3A3, AURKA, ABCA1, FN1, SLC35F2, CDKN2D, ELP4, DNAJC6, ATRX, HSP90B1, AASS, CENPN, CCDC59, MBNL2, CEP170, POLD4, KLF3-AS1, CDHR1, FBL, PTGDR, TMEM267, SH3BP5,
TADA3, ERLIN1, LYRM1, CCL5, ERGIC3, EDEM3, IGHM, FBXL6, UTP25, NPRL3, EXOC7, APOC4, EIF4E2, DPM2, ENPP1, SMC1A, PTK2B, GADD45A, HLTF, DTL, MNAT1, CDKN2A, PMM2, BAP1, DCLK1,
CDC14B, CT62, ASIC2, ZNF586, BLCAP, EP300, MIA2, AKT3, BNC2, CHMP6, CACNB2, ATP2A2, FIS1, DAG1, CALCA, GAPDH, AKT1, LOXL1, BFAR, NOC2L, PRCP, ADCYAP1, DERA, DDX18, TMEM258,
CFH, CRB1, CACNA1D, HADHA, C6orf62, NREP, ICAM3, EXOSC5, ESR1, CEBPD, CDH15, DICER1, CD81, RHOV, RALGDS, FRS2, HCG4B, PKP3, DHRS2, SYNGR3, APOE, CANT1

Down-regulated or lower (42):
- ANKRD12 (ankyrin repeat domain 12)
- IRF5 (interferon regulatory factor 5)
- PCMT1 (protein-L-isoaspartate (D-aspartate) O-methyltransferase)
- TGFBR2 (transforming growth factor beta receptor 2)
- BCL6 (BCL6 transcription repressor)
- IL1R1 (interleukin 1 receptor type 1)
- ARL6IP4 (ARF like GTPase 6 interacting protein 4)
- RALBP1 (ralA binding protein 1)
- ARHGAP19 (Rho GTPase activating protein 19)
- IFNW1 (interferon omega 1)
- TBX10 (T-box transcription factor 10)
- NRP1 (neuropilin 1)
- PRKCI (protein kinase C iota)
- GABBR2 (gamma-aminobutyric acid type B receptor subunit 2)
- TM4SF1 (transmembrane 4 L six family member 1)
- USP7 (ubiquitin specific peptidase 7)
- GUCY1A2 (guanylate cyclase 1 soluble subunit alpha 2)
- DTNA (dystrobrevin alpha)
- ING1 (inhibitor of growth family member 1)
- HAVCR1 (hepatitis A virus cellular receptor 1)
- PPP1CA (protein phosphatase 1 catalytic subunit alpha)
- L1TD1 (LINE1 type transposase domain containing 1)
- DUSP7 (dual specificity phosphatase 7)
- ADGRA2 (adhesion G protein-coupled receptor A2)
- ITPR1 (inositol 1,4,5-trisphosphate receptor type 1)
- NUP188 (nucleoporin 188)
- KRAS (KRas proto-oncogene, GTPase)
- NOX1 (NADPH oxidase 1)
- KLK13 (kallikrein related peptidase 13)
- PRAMEF11 (PRAME family member 11)
- YRDC (yrdC N6-threonylcarbamoyltransferase domain containing)
- NPAS2 (neuronal PAS domain protein 2)
- IFFO1 (intermediate filament family orphan 1)
- AGGF1 (angiogenic factor with G-patch and FHA domains 1)
- HTR1D (5-hydroxytryptamine receptor 1D)
- IMPDH1 (inosine monophosphate dehydrogenase 1)
- DLEC1 (DLEC1 cilia and flagella associated protein)
- IGFALS (insulin like growth factor binding protein acid labile subunit)
- IQGAP1 (IQ motif containing GTPase activating protein 1)
- IKBKE (inhibitor of nuclear factor kappa B kinase subunit epsilon)
- NRXN3 (neurexin 3)
- L1CAM (L1 cell adhesion molecule)
